Set: CRCGN014_HEPG2_3H:E05
Species: Homo sapiens
Database: Harmonizome dataset Carcinogenome Chemical Perturbation Carcinogenicity Signatures
Description: tin (ii) chloride 39.6 um perturbation at 3 h in HEPG2 (Carcinogenome)
Set type: small molecule perturbation
Association: gene-small molecule perturbation associations by differential expression of gene following small molecule perturbation
Measurement: gene expression by L1000 assay

Increased expression (19):
- CIAO3 (cytosolic iron-sulfur assembly component 3)
- RRS1 (regulator of ribosome synthesis 1)
- GPER1 (G protein-coupled estrogen receptor 1)
- P4HTM (prolyl 4-hydroxylase, transmembrane)
- PEX11A (peroxisomal biogenesis factor 11 alpha)
- UBQLN2 (ubiquilin 2)
- STIMATE (STIM activating enhancer)
- CCDC92 (coiled-coil domain containing 92)
- CDK19 (cyclin dependent kinase 19)
- INPP4B (inositol polyphosphate-4-phosphatase type II B)
- MAP7 (microtubule associated protein 7)
- DDX10 (DEAD-box helicase 10)
- VAV3 (vav guanine nucleotide exchange factor 3)
- MOK (MOK protein kinase)
- CCL2 (C-C motif chemokine ligand 2)
- QRSL1 (glutaminyl-tRNA amidotransferase subunit QRSL1)
- BMP4 (bone morphogenetic protein 4)
- PRR15L (proline rich 15 like)
- BZW2 (basic leucine zipper and W2 domains 2)

Decreased expression (22):
CNDP2, GNAS, OXA1L, ZNF586, LAP3, MRPS2, LDHD, DNM1L, ST6GALNAC2, DHRS7, CD320, CDC20, CCNB2, MAP4K4, SLC7A5, ASAH1, CHMP4B, SLCO2A1, ADI1, MCC, TRIM24, DNAH3
